Gene list: LJP008 MCF7 24H-LY2603618-10
Species: Homo sapiens
Database: Enrichr library LINCS L1000 Chem Pert
Set type: genes differentially expressed after treatment with a drug or compound
Resource: https://clue.io/

Up-regulated or higher (87):
ABHD4 ACBD3 ACKR3 AGR2 ALDH1A3 AMIGO2 BTG1 CAP2 CCDC92 CCN2 CDKN1A CTSL CXCL10 DDB2 DDIT4 DDX17 DKK3 DRAM1 DUSP1 DUSP4 EGR1 EPHA2 ERBB2 FOSB FOSL1
FOSL2 FXYD3 GADD45A GALNT7 GDF15 GNG12 GPX2 GRN GSN GSTM3 H2AC6 H2BC21 HBEGF IGF1R ITGB5 KLF4 LOXL1 MAGED2 MATN2 MBTPS1 MICALL1 MIR22HG MTSS1 MVP NR2F2
NR4A2 OBSL1 PDGFA PDGFD PHLDA2 PIR PLCB4 PLK2 RAP1GAP RGS5 RND3 RNF128 RPS27L RRAGC S100A14 S100P SCCPDH SCD SCNN1A SERPINB5 SH3BP5 SIK1 SMAD3 SQSTM1 ST6GALNAC2
STAR TBX3 TENT5A TFF1 TIGAR TIMP3 TPM2 TRIM22 UCHL1 YBX3 YPEL5 ZMAT3

Down-regulated or lower (84):
PRDX2, NMU, RFC4, LPL, CENPE, GINS2, MFHAS1, PMM2, KIF15, SERPINA6, COX11, SLC39A8, SPC25, AURKB, PRIM1, NIBAN1, IQGAP2, CDC20, MYBL1, ZNF395, LSM7, CDKN2C, SDC2, HMG20B, LTF,
ATAD2, CCNB2, HOXC6, TTK, CHEK1, THAP11, TCF3, SHCBP1, DSCC1, MYBL2, POLE2, ID3, CKLF, NCAPG, SPR, KIF18B, SMC4, RFC3, PDLIM1, NCAPH, VCAN, PRKAR2B, EMP1, MAGEA6, CENPA,
ASPN, MXRA5, MAGEA3, GYPC, PXMP2, TIMM13, UBR7, SUV39H1, POSTN, AGT, PLK1, MAGEB2, DLGAP5, GRWD1, NUSAP1, NEK2, DNAJC12, OIP5, MAGEA12, IVNS1ABP, EFEMP1, BRCA1, CDC6, C3, DOCK4,
KIF11, PLEKHJ1, ASPM, SERPINA1, CCNE2, CXCL5, TFR2, MKI67, GTSE1
